# CPC013 VCAP 6H-s1053-10.0

Organism: Homo sapiens
Source: Enrichr library LINCS L1000 Chem Pert
Set type: genes differentially expressed after treatment with a drug or compound
Resource: https://clue.io/

Up-regulated or higher (38):
ABCA5 ADCY9 ADD3 AGPAT3 AGPAT4 AGRN AHCYL2 ANK2 ANKRA2 APPBP2 AURKA BIN3 CASP10 CD93 CEP170 COPZ1 DACT1 DNAH6 FUBP1 GAR1 GPER1 GPRASP3 HSPA1A IGFALS KCNK5
MTERF3 NR4A2 ODAD2 OSGIN1 PGRMC1 PLXNB2 PPP1R14B PRDM2 PRG4 PTMA SPAG7 TEX41 TMEM97

Down-regulated or lower (16):
- DTNA (dystrobrevin alpha)
- GRIN2C (glutamate ionotropic receptor NMDA type subunit 2C)
- EED (embryonic ectoderm development)
- EPOR (erythropoietin receptor)
- GPHN (gephyrin)
- MBNL1 (muscleblind like splicing regulator 1)
- ARIH1 (ariadne RBR E3 ubiquitin protein ligase 1)
- PCLAF (PCNA clamp associated factor)
- OXA1L (OXA1L mitochondrial inner membrane insertase)
- ZNF586 (zinc finger protein 586)
- KLHL21 (kelch like family member 21)
- DMWD (DM1 locus, WD repeat containing)
- PAK6 (p21 (RAC1) activated kinase 6)
- APOOL (apolipoprotein O like)
- DAP (death associated protein)
- CYLD (CYLD lysine 63 deubiquitinase)
